LJP006 SKBR3 3H-linifanib-10
Homo sapiens, Enrichr library LINCS L1000 Chem Pert

Set type: genes differentially expressed after treatment with a drug or compound
Resource: https://clue.io/

Up-regulated or higher (69):
- TUBB2A (tubulin beta 2A class IIa)
- SCG2 (secretogranin II)
- WFDC1 (WAP four-disulfide core domain 1)
- CD52 (CD52 molecule)
- SERINC5 (serine incorporator 5)
- IGFBP2 (insulin like growth factor binding protein 2)
- HAL (histidine ammonia-lyase)
- GSTP1 (glutathione S-transferase pi 1)
- NFIL3 (nuclear factor, interleukin 3 regulated)
- LAGE3 (L antigen family member 3)
- TIMP1 (TIMP metallopeptidase inhibitor 1)
- GNAS (GNAS complex locus)
- STAT1 (signal transducer and activator of transcription 1)
- HSPA1A (heat shock protein family A (Hsp70) member 1A)
- FLNA (filamin A)
- DUSP2 (dual specificity phosphatase 2)
- S100A10 (S100 calcium binding protein A10)
- SLC1A1 (solute carrier family 1 member 1)
- SRPX (sushi repeat containing protein X-linked)
- PBX3 (PBX homeobox 3)
- CHL1 (cell adhesion molecule L1 like)
- RAMP1 (receptor activity modifying protein 1)
- CHGB (chromogranin B)
- EMP3 (epithelial membrane protein 3 (MAM blood group))
- JADE2 (jade family PHD finger 2)
- ZDHHC11 (zDHHC palmitoyltransferase 11)
- SLC25A1 (solute carrier family 25 member 1)
- CDH1 (cadherin 1)
- PRSS21 (serine protease 21)
- JUN (Jun proto-oncogene, AP-1 transcription factor subunit)
- SYNM (synemin)
- OAS1 (2'-5'-oligoadenylate synthetase 1)
- MSMB (microseminoprotein beta)
- MYH11 (myosin heavy chain 11)
- FABP7 (fatty acid binding protein 7)
- MEIS1 (Meis homeobox 1)
- PRAME (PRAME nuclear receptor transcriptional regulator)
- SORBS1 (sorbin and SH3 domain containing 1)
- ISG15 (ISG15 ubiquitin like modifier)
- DDIT4 (DNA damage inducible transcript 4)
- TNFAIP3 (TNF alpha induced protein 3)
- SERPINE2 (serpin family E member 2)
- SRSF6 (serine and arginine rich splicing factor 6)
- KRT5 (keratin 5)
- MIA (MIA SH3 domain containing)
- ENO1 (enolase 1)
- UCHL1 (ubiquitin C-terminal hydrolase L1)
- S100A2 (S100 calcium binding protein A2)
- MOXD1 (monooxygenase DBH like 1)
- MAOB (monoamine oxidase B)
- YBX1 (Y-box binding protein 1)
- CLDN10 (claudin 10)
- SOX10 (SRY-box transcription factor 10)
- CLEC11A (C-type lectin domain containing 11A)
- VIM (vimentin)
- TNS1 (tensin 1)
- ACTA2 (actin alpha 2, smooth muscle)
- BBLN (bublin coiled coil protein)
- TSC22D3 (TSC22 domain family member 3)
- NLGN4X (neuroligin 4 X-linked)
- ARPP19 (cAMP regulated phosphoprotein 19)
- TSPAN8 (tetraspanin 8)
- HLA-DPA1 (major histocompatibility complex, class II, DP alpha 1)
- DUSP1 (dual specificity phosphatase 1)
- SORD (sorbitol dehydrogenase)
- OAT (ornithine aminotransferase)
- PELI1 (pellino E3 ubiquitin protein ligase 1)
- IER3 (immediate early response 3)
- GPM6B (glycoprotein M6B)

Down-regulated or lower (45):
- ZNF22 (zinc finger protein 22)
- RYBP (RING1 and YY1 binding protein)
- TBPL1 (TATA-box binding protein like 1)
- PIK3R3 (phosphoinositide-3-kinase regulatory subunit 3)
- ZMIZ1 (zinc finger MIZ-type containing 1)
- TIMM9 (translocase of inner mitochondrial membrane 9)
- S100A9 (S100 calcium binding protein A9)
- PPIF (peptidylprolyl isomerase F)
- MYBL1 (MYB proto-oncogene like 1)
- CRK (CRK proto-oncogene, adaptor protein)
- ARID4B (AT-rich interaction domain 4B)
- ZHX2 (zinc fingers and homeoboxes 2)
- SLC20A1 (solute carrier family 20 member 1)
- CCNE2 (cyclin E2)
- TBC1D9 (TBC1 domain family member 9)
- RSBN1 (round spermatid basic protein 1)
- CEBPZ (CCAAT enhancer binding protein zeta)
- SLC30A1 (solute carrier family 30 member 1)
- CLU (clusterin)
- CDC25B (cell division cycle 25B)
- S100P (S100 calcium binding protein P)
- CAMK2N1 (calcium/calmodulin dependent protein kinase II inhibitor 1)
- EHD1 (EH domain containing 1)
- CDCA4 (cell division cycle associated 4)
- WEE1 (WEE1 G2 checkpoint kinase)
- TSC22D2 (TSC22 domain family member 2)
- CDKN1B (cyclin dependent kinase inhibitor 1B)
- OBI1 (ORC ubiquitin ligase 1)
- KAT6A (lysine acetyltransferase 6A)
- C4BPA (complement component 4 binding protein alpha)
- DHRS2 (dehydrogenase/reductase 2)
- TRIB3 (tribbles pseudokinase 3)
- NUP62 (nucleoporin 62)
- CHD7 (chromodomain helicase DNA binding protein 7)
- GABPB1 (GA binding protein transcription factor subunit beta 1)
- DKFZP586I1420 (uncharacterized protein DKFZp586I1420)
- CANT1 (calcium activated nucleotidase 1)
- MED13 (mediator complex subunit 13)
- GARRE1 (granule associated Rac and RHOG effector 1)
- PEX11A (peroxisomal biogenesis factor 11 alpha)
- OXSR1 (oxidative stress responsive kinase 1)
- BASP1 (brain abundant membrane attached signal protein 1)
- CSNK1D (casein kinase 1 delta)
- WIPF2 (WAS/WASL interacting protein family member 2)
- ZNF217 (zinc finger protein 217)
